Organism: Homo sapiens
Source: Enrichr library LINCS L1000 Chem Pert Consensus Sigs
Set type: genes differentially expressed after treatment with a drug or compound
Resource: https://maayanlab.cloud/sigcom-lincs/#/Download

Up-regulated or higher (245):
MARCO, HBB, MKI67, DUSP14, HAL, NUSAP1, GPER1, FOS, CDC45, OPHN1, GTF3A, KLK5, KIF11, NUP210, SHCBP1, SCEL, DDB2, RPL14, SERPINE1, TYMS, HSPE1, KLK7, AGTR1, C7, HELLS,
RRM1, TMT1A, PRIM1, TUBA4A, TBX2, EIF4A3, CDH2, RPS25, KLHL21, NF2, NCAPG2, PDLIM2, MT1F, CYP4B1, DLK1, CDC25A, ORM1, IFT57, PPIG, CLTB, TRIP13, PRKCD, KRT17, KLK10, CCN2,
NXF1, CYP1A1, FSD1, TMSB15A, CNN2, DNAJC2, TRA2A, DDX39A, RAB11FIP1, RRM2, UFD1, PERP, CDS1, MT1H, PELI1, ORC6, DKK1, CASP10, FCRL2, KLF10, BLNK, COL4A3, GRAMD2B, ANXA11, TUFT1,
GADD45B, GINS2, PDGFRA, FOSB, SCNN1A, CENPU, PCNA, NOP56, MCM4, CLEC3B, AQP3, SORBS3, P2RX5, GPRC5A, LMO4, HAT1, CLDN3, CCNL1, ASF1B, MT1HL1, CPS1, CLIC3, CHEK1, DLX2, MBD2,
CDK5R1, HSPA6, IER5, COL9A3, TAGLN, ATAD2, NASP, SPATS2L, POLR1D, ALDH1A3, EBP, PNOC, MYBL2, TFAP2C, GLB1L2, TMEM243, STMN1, BIRC5, CKS2, COX7B, OTULINL, NOS3, OSBPL9, OXTR, TGFA,
BRIP1, RGS10, CXADR, NMU, LYVE1, SPAG5, ST3GAL5, DHRS9, EPCAM, IKZF1, CST6, MCM5, PSMC3IP, PIEZO1, JPT1, KDELR3, SLPI, PLA2G2A, ZDHHC11, ARG1, LCN2, ELANE, WIF1, KLK11, KRT1,
MT1G, NFATC3, RAD51AP1, HMOX1, SLC6A14, EIF5B, KDM5D, NUP85, MT1E, KLF4, TRIM29, PIP, DTL, DONSON, IL33R, SSBP2, NCAPG, RNASE3, MSMB, KLK8, CDC6, DNA2, NPM1, MCM7, CDK1,
RPL36, VAMP8, CD55, TLR4, EXOSC10, SFTPB, NPTX2, RAB40B, E2F8, ORC1, CARMIL1, SCGB1A1, ST14, NOTCH1, NT5C2, CLIC5, UQCRH, UBAP2, APOD, GPM6A, ITPRID2, SCD5, IRAK1, CCDC86, BARD1,
ABHD3, KIF20A, RAD51C, HMGB1, FOXC1, SMC2, PDCD6IP, KNTC1, KLK6, CDT1, SLC1A3, SERPINB7, SPC25, FOLR1, HOPX, MSLN, KRT20, BUD31, GSTT1, ARC, ZBED2, C6, ANXA3, KAZN, GOLGA8A,
COLEC11, LIG1, TMEM45A, NME1, KIF23, KIF15, GAPDH, VSIG4, SLC44A4, LSM3, RPS5, MICB, SOSTDC1, DEFB1, VNN1, DTX4, NT5DC2, MT1X, PRKCZ, ALOX5AP

Down-regulated or lower (248):
CHST2, JARID2, PGAM1, ASB13, DNAJA3, S100A8, GALNT7, COL15A1, RBP1, IFI44L, RHOBTB1, WDR45, SERPINA1, RPS6KC1, ABHD6, ALDH1A1, LRIG1, LRRC8D, G0S2, ADO, HCK, DET1, TFPI2, CAP2, IFT27,
CCL4, GRB10, MSRB2, PLAT, ALDH3A1, HEY1, SERPINI1, C1S, IL1B, CCR7, ADGRG2, ENPP2, SLC7A11, PDE4D, CDC20, DUSP6, NRCAM, HLA-DRB1, KLHL9, FRZB, FGL2, PIK3R1, GZMA, KRT13, TNFAIP3,
ZSCAN18, CDH1, PID1, PLEKHO1, DMBT1, COL14A1, ASPH, TRAPPC6A, NR1H2, IGFBP4, TGM2, HLA-DRA, IGFBP5, JAG1, PSAP, SERPINE2, TFPI, TMEM176B, TSPYL5, SOX4, THAP11, GZMK, LPXN, ARHGEF6, TRIB2,
CST3, RGL1, ROBO1, MBP, JCHAIN, SVIL, ERAP1, A2M, LEPROTL1, MX1, CTSZ, BEX1, MDK, STC1, ESR1, AP1S2, PDE4DIP, MGP, SLC2A6, SERPINB9, ZBTB18, ZFPM2, CD93, LGALS2, SALL1,
FOXA2, RAMP1, ATXN7L3B, E2F2, AKT3, LYZ, CHMP6, PTGER3, HSPA13, RNF128, SRC, DLD, TOX3, WNT5A, LAP3, PITPNC1, CXCL9, ECHDC2, CEBPB, SCO2, NEK9, EPHA3, MMP11, TPBG, RTN1,
CNIH3, GZMB, PLPP3, VEGFA, CXCL5, EPHX1, MMP12, WIPF1, PLEKHA5, GPX1, MMP9, HLA-DPA1, LARP6, GBP1, SLC2A3, ELOVL5, IDO1, LY6E, ICAM1, GSPT2, GSDME, FBXL5, CNN3, LGR5, CLEC4A,
GUCY1A1, SLC4A4, NFKBIA, C1R, MCTP1, IL1RN, CADPS2, TFF1, ATP6V0E2, DDIT4, GREM1, MOCOS, PHLDA1, MSC, GNG11, CDCP1, PDLIM4, ANK2, GPR137B, CSF2RB, CXCL11, CST1, HLA-DPB1, PBX1, CD200,
ROR1, LGALS3BP, CD69, CEP170, RCAN2, SFRP4, CHFR, SPINT2, CCL5, SMAD1, DOCK4, LTBP1, NDN, VCAM1, FADS2, PTPRG, ANKRD46, CXCL2, LEF1, MAF, CADM1, TPP1, FOXF1, MYC, PEX6,
AHR, TLR2, MACF1, TST, BEX4, BEX3, NR3C1, LYST, CA12, ARMCX1, ADAMDEC1, AREG, PLD3, CXCL10, PDZK1, PPP1R1A, DNAJB9, TFF3, TYROBP, PJA1, BTG1, SOD2, CD74, APOLD1, BCL2A1,
LTF, CREBL2, DNM1L, PLN, GTPBP2, CEBPD, TSKU, TNFRSF11B, CD8A, HMGA2, AP2B1, STAT4, ACOX2, MMD, WDR7, IFIT1, THBS4, TSC22D1, NME3, DENND5A, IL7R, TGFBR3, SLC1A4

Gene list: Potassium-Dichromate
